Gene set: fenbendazole-2360
Species: Homo sapiens
Database: Harmonizome dataset CMAP Signatures of Differentially Expressed Genes for Small Molecules
Set type: small molecule perturbation
Association: gene-small molecule associations by differential expression of gene following small molecule perturbation
Measurement: gene expression by microarray

Increased expression (97):
IL18RAP GNS MVK OLR1 FCER1A RNF19B FBXW10B BBS4 FTH1 KIAA0513 ABCA1 EMX1 FCGR2C PDLIM5 RPL13P5 QTGAL SC5D PTGER3 P2RX5 IL22 IL1R1 BLTP1 CIDEC LRRTM2 CNOT9
GNA11 GPR19 GBP2 SPRED2 EXT1 MINDY1 ELOA2 WDR1 BCL3 ZNF337 IL1R2 PLSCR1 F11R SNPH SEMA4G AMFR MINAR1 KPTN SCUBE3 DOK3 CAMSAP2 IL10RA AQP9 N4BP2L1 ATF7IP
TPM4 SLC1A7 CEP250 HLA-DOA CREM KYNU DHRS3 DOC2A MIA2 ARL15 CRABP2 ZNF675 FTH1P5 ARHGEF11 SPTBN5 SDC2 HOXA9 FAM13C TRBC1 SIRPA GDAP1 FLJ11292 MLLT10 TM4SF5 MMP14
SPTAN1 KRT81 RET FBXO40 PPP1R16B ARHGEF4 MTSS2 SERPINB3 PTGDR2 SYT2 SIGLEC8 ZNF710 MAG SLC12A8 CD86 DNAJB12 PIP4K2A MEF2C COBLL1 PICALM TNFRSF13B LGALS14

Decreased expression (99):
ACTR8 AGPAT3 ARRB2 ASB6 BAD BICRA C1orf35 C6orf47 CCDC6 CD37 CILK1 CIRSR CLEC16A COMMD10 CPPED1 CPTP CYSLTR1 DAAM1 DBR1 DDN DDX54 DENND4C DHX35 EFHC1 EIF2AK2
ENAH EOGT ERN2 FAAP24 FJX1 FKBPL FLJ21369 GAB2 GATB GPATCH3 GPR22 HNRNPA3P1 KAT2A KDM5C KIAA0894 KIF3B KLK5 LDAF1 LRP3 MBD5 MECR MED24 METRN NAA80 NDUFAF7
NRGN NT5M PCYOX1 PHACTR4 PLA2G15 PLCB4 PLEKHM2 PTCD2 RAB3IL1 RARS1 RBM47 RFXAP RPS21 SDF2 SETD1B SLC50A1 SMR3A SND1-IT1 SNIP1 SPIDR SPR SRD5A3 SREK1IP1 STEAP3 SYNJ2BP
TFIP11 TMEM115 TMEM184C TMEM62 TRAPPC13 TRIM68 TRPC4AP TUBA4A TUBB TUBB3 TUBB4B TUBGCP5 VARS1 YEATS2 YIPF1 ZBTB39 ZMAT5 ZNF180 ZNF324 ZNF35 ZNF37BP ZNF767P ZNF770 ZNHIT2
